Organism: Mus musculus
Source: Enrichr library RNAseq Automatic GEO Signatures Mouse
Set type: genes differentially expressed between conditions of a GEO RNA-seq study

Up-regulated or higher (250):
9130008F23Rik, Acsl5, Acta1, Acta2, Adgrl2, Afap1, AI661453, Amot, Amotl1, Amotl2, Anxa1, Anxa2, Anxa3, Anxa5, Arap3, Arhgef5, Arid3a, Arl4c, Axl, Bbx, Bcl2, Bmp1, Bmp8b, Ca4, Cald1,
Camk2d, Card10, Cav1, Cav2, Ccdc194, Ccdc80, Ccn1, Ccn4, Cdcp1, Cgn, Chst15, Clca4a, Clcn5, Cldn4, Cldn6, Cldn7, Clu, Cnn2, Col12a1, Col1a1, Col3a1, Col6a1, Col7a1, Crlf1, Cryab,
Csf1, Csrp1, Ctdspl, Cthrc1, Ctla2b, Cxcl16, Cyp1b1, Ddr1, Dok2, Dppa3, Dusp14, Dusp4, Edn1, Efna5, Egfr, Ehd2, Eno3, Epha1, Erbb3, Errfi1, Esrp1, Esrp2, Ets1, Eya4, F11r,
F3, F5, Farp1, Fermt1, Fgfbp1, Fgfr2, Fhl1, Fhl2, Flnc, Flt1, Fndc3c1, Fosl2, Foxi3, Fras1, Fzd2, Galnt14, Gata3, Gcm1, Gm12254, Gm12537, Gpat3, Gpc4, Gprc5c, Gramd2b, Grip1,
Gsn, Hand1, Hecw2, Hip1, Hipk3, Hmgn5, Hs6st2, Igf2, Il33, Ilk, Irs2, Itga3, Itgb8, Itpkb, Itpripl2, Jph2, Kcnj3, Kcnk1, Kif1a, Klf6, Klf7, Klhl13, Klhl30, Krt18, Krt19,
Krt7, Krt8, Lamc2, Lats2, Ldaf1, Lgals1, Limch1, Lipg, Lmo4, Lmod1, Lox, Loxl4, Lpar6, Lpgat1, Lpp, Lrrn4, Macc1, Magea9, Magec2, Mapkapk2, Metrnl, Mfap3l, Mmp23, Mmp25, Morc4,
Ms4a4d, Myl12a, Myl9, Nes, Nipal4, Nlrp9b, Nrk, Nsd2, Nuak1, Nup62cl, Parva, Patj, Pcdh7, Pdlim2, Pdlim7, Peg3, Perp, Phldb2, Pkdcc, Plin2, Prag1, Prss23, Prss8, Prtg, Ptpn14,
Ptpn9, Ptprm, Pxdc1, Pxdn, Pmp22, Rab15, Rasef, Rassf3, Rbms1, Rbp1, Rcbtb2, Rhbdf1, Rhox5, Rhox6, Rlim, Rnf128, S1pr1, Samd4, Scel, Scube3, Selenon, Sema3b, Sema3c, Sema6a, Septin4,
Serpine1, Setbp1, Sfmbt2, Sfn, Sgce, Sh3bgrl, Shroom2, Shroom4, Slc16a2, Slc23a1, Slc25a24, Slc25a4, Slc40a1, Slc5a5, Smyd2, Spaca6, Spats2l, Specc1, Stard13, Stmn4, Synpo2l, Syt13, Tacstd2, Tagln, Tceal9,
Tes, Tgfb1i1, Tgfb2, Thbs1, Timp2, Tinagl1, Tmcc3, Tmem54, Tmem59l, Tnc, Tnfaip3, Tnfrsf12a, Tnnt3, Tpm1, Tpm2, Tpm4, Trim67, Tspan9, Unc5b, Vgll3, Wnt4, Wnt7a, Wnt7b, Zfp608, Zyx

Down-regulated or lower (250):
A2m Abcc2 Accsl Acp6 Adam23 Adgrd1 Aff1 Akr1b8 Alpk2 Ampd3 Ankrd35 Ano9 Hap1 Apod Aqp3 Aqp8 Arhgap30 Ark2c Atp1b2 Atp2a3 Atp6v0a4 Aurkc AW551984 B4galnt4 Bbs9
Bdh2 Bicral Brca2 Brsk1 Cacnb1 Calb2 Catip Catsperz Ccdc121 Ccdc141 Ccdc38 Ccm2l Cdc5l Cdh23 Ceacam1 Ceacam20 Chst3 Cisd3 Clgn Cmklr1 Cobl Col6a4 Coro2b Cripto Crtac1
Ctsf Cubn Cyct D1Pas1 D630039A03Rik Dact1 Dclk2 Dcstamp Ddx43 Dennd2c Dlgap3 Dnah8 Dnajc6 Dpp4 Dpys Efhd1 Elavl3 Enah Epas1 Epb41l4a Epha4 Esrrb Fam111a Fam234b Fat2
Fblim1 Fgf1 Fgf3 Fgf4 Fhod3 Fig4 Fkbp6 Frmd4a Frrs1 Fzd5 Gata6 Gfpt2 Gjb1 Gli2 Gm15529 Gm3500 Gm5134 Gpat2 Gpr139 H2-M6-ps Habp2 Hal Hk2 Hmces Hnf4a
Hormad1 Hormad2 Hsf2bp Hus1b Hydin Igf2bp2 Igsf21 Ildr1 Inhbb Isoc2a Itgb7 Itpk1 Jam2 Kat6b Kbtbd11 Kdelr3 Kdm5b Kit Klb Klf2 Klf4 Lama1 Lap3 Lifr Lrrc2
Lrrc34 Ly75 Mageb4 Manba Map7d3 Mapt Mcf2 Med12 Mical1 Mitf Mllt6 Mob3c Morc1 Mras Mtus1 Mtus2 Mybpc3 Myl4 Mymx Myo1a Myo1f Myof Mypn Nanog Ncam1
Nfatc2ip Nid1 Nkx6-3 Nostrin Npl Nr0b1 Nr5a2 Pde8a Pdgfra Pdyn Pepf Pfkp Phf11d Pip4k2a Pitpnc1 Piwil4 Plod1 Plxdc1 Pola1 Pou2f3 Prdm14 Prmt8 Ptprd Rasa4 Rbbp5
Rgs22 Ric8b Robo1 Rpl10l Rpp25 Sall1 Sall3 Scn3a Scube2 Sema5b Sema6c Septin1 Serpinb6c Sfrp1 Sgk3 Shisa2 Skap2 Slc11a1 Slc13a5 Slc15a1 Slc29a1 Slc47a1 Slc66a2 Smc1b Smim14
Soat2 Sohlh2 Sorl1 Sox1 Sox7 Spn Srgn St8sia6 Stac2 Stag3 Stat3 Stra8 Sult6b1 Syce1 Tbx3 Tcf4 Tcl1 Terb2 Tet1 Tet2 Tex11 Tfcp2l1 Thrb Tiam1 Timm8a2
Tmc6 Tmem108 Tmem63c Trap1a Treml2 Trps1 Tuba3a Uchl1 Vcan Vegfc Xbp1 Zbtb43 Zcchc24 Zcwpw1 Zeb1 Zfhx2 Zfp229 Zfp264 Zfp42 Zfp992 Zfp993 Zfyve28 Zic2 Zic5 Zmat4

Gene list: Dual Med12 Prc1-Dependent Ncrna-Mediated GSE73352 2
Study: GSE73352
